# homatropine-methylbromide

Organism: Homo sapiens
Source: Harmonizome dataset LINCS L1000 CMAP Chemical Perturbation Consensus Signatures
Set type: small molecule perturbation
Association: gene-small molecule associations by differential expression of gene following small molecule perturbation
Measurement: gene expression by L1000 assay

Increased expression (288):
IQGAP1 PRDX6 CASK HOMER2 TIMELESS ZNF609 TRIP12 ECPAS ARHGAP17 CDK2 MIEF1 XRCC5 APC PGD WNK1 AP3B1 HSPA4 ZBTB39 EIF4B RRP1B FYCO1 FOXJ2 ACLY CS TMEM164
UPF2 CCT3 GIGYF2 ALDH18A1 PALMD ORC1 PRRC2B PRKDC PCNX1 CNOT1 MAP4K4 ATP5F1B CASC3 KIAA1549L LTA4H ADAR EPM2A SNX27 PHKB CKAP5 EFNA1 PSMD11 AFF1 MCM10 XPO7
EXOC2 SCAPER DCTN2 DYNC1H1 NUP205 GYG2 HIVEP1 BCR SMG7 CAMSAP1 TAS2R7 PDHA1 POLG RACK1 RREB1 CERS2 ZC3H14 AQR CHD7 ELP1 FAM20B PPP2R2A GNRH1 MCM3AP USP6NL
KCNN2 DDX46 ENTREP3 TJP1 ZC3H4 PGM1 HIC2 TRAF3 PAIP2B PLD1 AGO2 CHRNA5 LARP1 MDN1 USP25 PITRM1 CCNJ TATDN2 RASGRP3 MMP28 IL13RA1 ATRX HUWE1 DHX57 LRFN3
TTLL5 ZFYVE26 CCDC88C CNPY2 UBR4 TDRD3 DHX9 VPS13D AIFM1 SLC19A1 MYH9 PDCD11 MGAM EP400 ZNF227 GLI1 NUP98 SIK2 ARHGAP32 CAST MTOR XRCC6 UFC1 JPT2 GSPT1
MTNAP1 TCP1 YIF1B TPR TDP1 KDM3B PIAS3 ITSN1 ZBED4 PHB1 ZC3HAV1 POU2F1 VDAC2 YWHAQ RIGI ZNF204P ZNF197 PSME4 AARS1 SMARCC1 USP34 BACH2 STT3A SSTR2 POLR3E
NPY1R ATP2B4 HLA-B MERTK PITPNA GPATCH8 PCBP1 ATXN1 POGK CTPS2 PRDX1 PTBP1 ARHGAP44 JAK1 LRRC59 AP3D1 HSP90AB1 RPAP1 EIF6 RAB3GAP2 PRDM10 ABCF1 ZNF638 TRAPPC10 PRKD2
CTRL RNF8 CSNK2A1 CUX1 FASLG DHRS9 DUSP14 BTG2 MTM1 MKI67 TARS1 PFKP NUP188 CYFIP1 E2F5 SRPK1 ATP5MC2 ABCF2 KIF13B GABRA5 TUBGCP4 ZNF592 ASH1L HNRNPA1 NUP133
RAPGEF2 FGD6 BPTF SH3BP5 CCT2 CPSF6 GCN1 IRAK1 ANKRD17 MDC1 PPP2R5D PDZK1 PFKFB2 FOCAD AMFR MYO1E FZD3 ME2 FBXO46 ZNF510 COPG1 PHC1 LARGE1 FBL RFC1
TCF3 SPTLC2 TCF15 MARS1 GLUD2 ADIPOR2 MBTPS1 ACAD8 PNOC UNC119B EIF3D NIPBL PWP2 RPL4 TMEM109 RPS26 KIAA0408 PRRC2C P2RY2 TYRO3 UPF3B ARHGEF18 OR7A10 STK24 PDIA5
CTNNA1 PEX1 CADPS KLF8 PRDM4 SLC36A1 MMS19 MFNG DDX3X SYNE3 MYO1D PFKFB3 ADNP RCOR1 PDIA6 ALKBH1 PSIP1 RNPEP PPRC1 KCNAB2 PLCH1 NUCLEOLIN YWHAH LRAT PLIN1
SAP30L-AS1 SON PLXNA2 CLIP1 TMEM147 MAP7D1 REPS1 RNF111 LRPAP1 CRTC3 MCM3 PPP1R1A PLCL2

Decreased expression (215):
WSB1, USP14, CXCL8, RHBG, GRIN1, CST8, NUP54, CXCL2, G0S2, TRIM31, GRM4, SIKE1, MTHFR, ICOSLG, TIPRL, UGCG, GLB1L, AHR, FGF23, SPCS3, TMEM106B, FPR1, IL1A, MYL12B, CXCL3,
KLHDC2, CCL20, TNP1, BCL2A1, NDUFB5, IGF2BP2, AQP9, LCN2, STAG3L4, IL1B, ODF1, LAPTM4A, SMARCD2, HMGB2, UBE2W, TEAD1, YBX2, ACTR3, MTSS1, ITM2B, DDX18, BCL6, PRM1, SPANXD, DCAF16,
SMCP, ANXA4, SCG5, HNMT, TUBB4A, MTMR6, HFE, HMGCL, PYROXD1, AKAP4, MYL12A, MTRR, COMMD8, SPI1, UFM1, AIMP1, LYRM9, DDX6, C1orf105, ITGAX, DCAF13, TRA2B, H2BC15, TSSK2, C1orf159,
KAZN, YIPF2, KIF25, TEX13B, FHIT, ZNF136, MEA1, ZNRF4, VAPA, NXT1, GADD45A, ZPBP, C1D, DNAJB14, AASDHPPT, ACTL7B, CFHR2, TMBIM4, PRR14L, MRPL2, HAAO, PCDHGA10, POLR2H, PDCD10, CACNB4,
KCNC3, PTP4A2, TFDP3, S100A8, BTG4, NFIX, MGMT, DUSP21, ADH1A, PKD1L1-AS1, LIN7C, LHPP, CCDC88A, LST1, PHF7, ABCB11, HTR1B, CNTN2, MT3, C8G, CXCL6, ASS1, GABRB2, MAD2L1, TMOD1,
GMFB, CCL21, ICOS, PDHA2, ACKR3, LINC00652, PPP1R2, ZNF91, SNX4, PSMG2, AIP, ARSJ, CA11, NUCKS1, SAMSN1, LZTFL1, EVI2A, PROX1, GNG10, LACTB2, ZNF148, APEX2, TAF1C, ICAM1, ZNF785,
SCRG1, MYNN, IMPACT, RSRC1, DIABLO, TFAM, POU3F4, RIMS2, CATSPERZ, DNAJC15, NXPH3, RPA3, SLC5A5, C1orf54, PARL, H2AP, ABHD8, H2AC18, FGGY, EMP2, VWA1, HLA-DRB6, GOLIM4, GTF2H3, ACTL6A,
NSL1, RBFOX1, GALNT8, CXCL5, SIGLEC15, NDOR1, ITGA8, ARPC1B, PRDM12, CLEC7A, IL1RN, TUB, CBR4, INSL3, RSPH6A, BCKDHA, MAPK9, C1R, CCDC15, SSX1, REX1BD, HCRT, CADM3, BAAT, GPR37L1,
MAGEH1, COX7A1, KLHL24, WSCD2, ISL1, MAGOHB, BIRC2, SLC25A30, EXOSC9, SCN2A, TMEM14A, AAK1, APOC3, EDA2R, MASP1
